Experiment: linc1540 experiment 135
Species: Mus musculus
Database: LncRNA2Target, expression changes after lncRNA knockdown or overexpression

Genes that go up (132):
Dnm3os 4930518J21Rik AI426330 Dennd6b Hbb-bs Rasgef1b Fgf11 Prss50 Clcn6 Lrrc27 Csf3r Ift88 Nrxn1 Fn3k Or1e21 Ap3s2 3000002C10Rik Nts Slc44a5 Arsg Adgrg2 Gpc6 Npas1 Pik3r5 Pde10a
Lrriq4 Neil2 Spa17 Calcoco1 Col9a3 Tcea2 Hivep1 Dhtkd1 Jsrp1 Klhl6 Lair1 Kif21b Slc36a3 Atp6v0a4 Lrrc51 Cntrl Hs3st3b1 Slc2a10 Dmrt1 Ackr4 Tnni3 Prss21 Idh3b Spire1 C1qtnf3
Lce1h Trav6d-6 Ezh1 Paqr6 Gbe1 Espn Ankrd50 Cplx3 Lonp1 Acvr2a Slc7a4 Oxsm Ankrd22 Katnal2 Zswim9 Fam81a Hbb-b1 Ptchd3 Pgm2l1 Efcab7 Bhlhe23 Efna1 Npc1 Mustn1 Zc3h12c
Fgfr4 Gabrp Sorl1 Rarres2 Elac1 4930453L07Rik Afmid Dach2 Defa31 1600014C23Rik Nostrin Cfap184 4930478P22Rik Vps13b Rnf157 Ceacam12 Nemp1 Drc3 Tgfa Duxbl1 Calb2 Selp Insig2 Klhl24 Rgl3
Rrm2b Wdsub1 Rnf32 Scrn3 Thap4 Ttc6 Defb13 Gapdh Pkm Kdm7a Ganc 4930563E22Rik Dmrt3 Tep1 Srebf2 Klhdc9 Cda Rab38 Cdk5rap1 Pmch B130040O20Rik Inca1 Cds2 Scnn1b Qki
Rsph3a Brd8 Xrcc6 Gabre Nsd2 Pde5a Kcnj3

Genes that go down (13):
2410004B18Rik, Ccl2, Cd109, Chrm1, Commd3, Ndufaf2, Pafah2, Pusl1, Sirt7, St3gal4, Tmem128, Trmt10c, Ubl3
